CPC006 SW620 6H-carbamazepine-96.0
Homo sapiens, Enrichr library LINCS L1000 Chem Pert

Set type: genes differentially expressed after treatment with a drug or compound
Resource: https://clue.io/

Up-regulated or higher (24):
- AASS (aminoadipate-semialdehyde synthase)
- ABHD6 (abhydrolase domain containing 6, acylglycerol lipase)
- ANGPT2 (angiopoietin 2)
- ARF6 (ARF GTPase 6)
- CAPG (capping actin protein, gelsolin like)
- CEP76 (centrosomal protein 76)
- DIAPH1 (diaphanous related formin 1)
- DYRK1B (dual specificity tyrosine phosphorylation regulated kinase 1B)
- EXO5 (exonuclease 5)
- EXOG (exo/endonuclease G)
- GABBR2 (gamma-aminobutyric acid type B receptor subunit 2)
- GTPBP8 (GTP binding protein 8)
- L1CAM (L1 cell adhesion molecule)
- LRPAP1 (LDL receptor related protein associated protein 1)
- NPHP4 (nephrocystin 4)
- NRIP1 (nuclear receptor interacting protein 1)
- PARM1 (prostate androgen-regulated mucin-like protein 1)
- PLPBP (pyridoxal phosphate binding protein)
- PPP2R5B (protein phosphatase 2 regulatory subunit B'beta)
- PRPF4 (pre-mRNA splicing tri-snRNP complex factor PRPF4)
- RASGRP2 (RAS guanyl releasing protein 2)
- REEP4 (receptor accessory protein 4)
- WNT7A (Wnt family member 7A)
- XPNPEP3 (X-prolyl aminopeptidase 3)

Down-regulated or lower (36):
DHX29, DMWD, CMPK1, AKIRIN2-AS1, ETF1, ABHD2, MRPS16, ALPL, HLTF, PNLIPRP2, BMAL1, PIN1, CPNE3, CAPN10, EPS8, CTSZ, DKK3, KNOP1, ITGB3, NR2F6, ADCY9, NPBWR2, METRN, ARHGAP25, ALDH6A1,
GM2A, POLE2, ST3GAL6, C1orf35, CDC42BPA, TFDP1, CAV1, PMP22, RARB, NALF2, PROM1
